NET1_KD_GDS4196_437_human_AGS - gastric adenocarcinoma cells - (65 shRNA Knock-Down)
Homo sapiens, Harmonizome dataset GEO Signatures of Differentially Expressed Genes for Gene Perturbations

Study: GDS4196
Link: http://www.ncbi.nlm.nih.gov/geo/query/acc.cgi?acc=GDS4196
Set type: gene perturbation
Association: gene-gene associations by differential expression of gene A following perturbation of gene B
Measurement: gene expression by microarray

Increased expression (259):
AARSD1, ACOT11, ACP3, ADGRD2, AHCTF1, ANKRD11, ANKRD36, ANKRD36B, ANKRD7, ANXA2P2, APOA2, APOE, ARHGAP24, ARID1A, ARL6IP1, ASCL2, ASNS, ASS1, ATAD2B, ATF7IP2, ATG2B, ATP13A3, B4GALT7, BIN3, BLM,
BMP2K, BMPR2, BORA, BRCA2, BTNL3, CABIN1, CAP2, CAPRIN2, CCDC15, CCDC47, CCNE2, CCT3, CDC7, CDH17, CDK1, CDK16, CENPE, CEP192, CEP350, CETN1, CFI, CHM, CIAO1, CKAP2, CLCN5,
CLK4, CNTNAP2, CPVL, CRYZL1, CSDE1, CST1, CST4, CYP2A7P1, DAZAP2, DCTN5, DDIT3, DDX47, DENND2D, DEPDC1, DET1, DHFR, DLGAP5, DNA2, DNAJC16, DNAJC3, DPF2, DRD1, DSC2, DUSP3, DUSP5,
EAF2, EIF1AX, EIF3D, ENC1, ENOSF1, EPCAM, EPRS1, ESF1, EXOC5, EZH2, F5, FCN2, FGF20, FLRT3, FRY, GABARAPL1, GDAP2, GIMAP4, GPX2, GTF2H3, GUCA1B, H3C11, H4C3, HACD3, HELLS,
HEYL, HHEX, HLA-DRB1, HLCS, HLTF, HOOK1, HOXA1, HSP90B1, IFNA16, IFRD1, IL12B, IL6ST, ING3, INTS1, IQGAP2, ISL1, KIF1C, KLF13, KMT5A, KNTC1, KRTAP9-9, LAMA1, LEFTY2, LEPR, LGALS4,
LHCGR, LIAS, LIMS1, LOC103344931, LPIN1, LRRC42, LRRTM4, MMP1, MUC13, MYO5A, NAA15, NADK, NCAPG, NCR3, NDC80, NDUFB2, NECTIN3, NEMP1, NETO2, NR1D2, NUP58, NUSAP1, OR1D2, OXR1, P4HTM,
PABPC3, PAK1IP1, PCDHB13, PCF11, PCYOX1, PDGFB, PDZK1IP1, PELI2, PFDN2, PGAM1, PGGT1B, PHACTR2, PI3, PIK3R1, PIKFYVE, PKIG, PLA2G2A, PLEKHA1, PLPP3, PMS1, PPAT, PPIG, PPP1R3A, PPWD1, PREP,
PRPF40A, PRRC2C, PSMC4, PSME1, RARRES2, RBL1, RBM25, REG1A, RFC3, RPL32, RSRC1, SACS, SECISBP2L, SF3B1, SHISAL1, SIPA1L1, SKA1, SLC25A36, SLC26A2, SLC26A3, SLC7A11, SLC9A7, SLITRK5, SMAD5, SMC3,
SMG1, SNCAIP, SNRNP25, SORBS1, SPAG9, SPEN, SPIN1, SSB, SSX7, SUSD4, SYTL2, TACC2, TAX1BP1, TBX10, TCF15, TCN2, TENM3, TGDS, TGFBR3, TGM1, THOC1, THOC2, TM2D1, TMC5, TNMD,
TOP1, TOP2A, TPP2, TPR, TRMT61A, TUBGCP5, U2AF1, UBAP2, UBE2E1, UBXN4, UFL1, UGCG, UGGT2, UNC5C, USP1, VCX2, VPS54, VTN, WASHC4, WASL, WNT8B, WWC2, XIST, XPO6, XRCC2,
XRCC6, ZNF124, ZNF148, ZNF204P, ZNF430, ZNF562, ZNF654, ZNF91, ZWILCH

Decreased expression (208):
ACAD8, ADGRA2, AFF3, AFP, AGMAT, AGR2, AKAP8L, ALDH2, ANXA1, ARHGAP44, ASXL1, ATF6, ATP1B3, ATP6AP2, ATP6V1D, ATXN3L, BAGE, BAHCC1, BAK1, BET1L, BICD2, BMI1, CA11, CABP5, CALCRL,
CALM2, CAVIN2, CCN1, CCNO, CD52, CDC42, CDH5, CDKN2C, CHST15, CILP, CITED2, CKB, CLASP1, CNIH4, COL7A1, CORO2A, CPT1A, CRISP1, CRISP3, CST7, CTSD, CXCL11, CYP2C9, CYP4A22, DCTD,
DDX56, DENND5B, DNAJB2, DR1, EPYC, ESRP1, EVL, EXOSC5, FBXL14, FETUB, FN1, FOXH1, FSD1, FXR2, FYCO1, FZD5, GAS2L1, GBP1, GFRA2, GIGYF2, GLRA2, GLT8D2, GNAL, GOLIM4, GPRIN2,
GPX5, GRAMD2B, GUCY2D, H1-10, H2BC21, H3C6, HCP5, HGFAC, HOXB7, HSPB8, IFI16, IFI44L, IFI6, IL20RA, IMP3, IRF7, IRF9, JOSD1, JPH3, JPT2, KEAP1, KLF8, KMO, KPNA5, KRT14,
KRT17, KRT5, KRT6A, KRT6B, KRT81, KRT8P12, LAMP3, LCN2, LFNG, LILRB1, LOC100286895, LOC101929550, LRRC32, MAP1B, MED31, MSTN, MX2, MYCT1, MYRIP, NCF2, NEK1, NET1, NODAL, NR2E3, NUP43,
OAS1, OAS2, OPN1SW, OPRL1, OVGP1, PA2G4, PADI3, PAGE4, PCNA, PDE6B, PGAP2, PGK1, PGLYRP4, PIGG, PIP4K2A, PLAAT4, PLIN1, PLK2, PLPPR3, PNLIP, POLDIP2, PPIP5K2, PPP1R13L, PRDM10, PRDX4,
PRKAA2, PRNP, PRSS1, PRSS2, PSMB9, PTDSS2, PTGES, PTH, PTPRM, PUS7L, PYCR1, QARS, RARRES1, RCL1, RGS6, RHOB, RNF39, RPA2, RPH3AL, RPL13, RPLP0, RPS15A, RPS3, RUBCN, SBF1,
SEC23B, SELL, SERPINB2, SHPK, SLC16A7, SLC22A14, SLC22A7, SLC27A3, SLC28A3, SLC2A10, SLC35E1, SLC4A3, SLC6A7, SNHG14, SNTG2, SPATA6L, SPINK5, SPRR1A, SPRR1B, SPRR2B, SPRR3, SRR, ST3GAL1, ST6GALNAC5, STEAP1,
SYT11, TBC1D2, TGFB2, TRANK1, TSPAN1, TSPAN3, UBE2L6, ZNF214
